BRD-K24426149_-666_HA1E_6.0_h_10.0_um
Homo sapiens, Harmonizome dataset LINCS L1000 CMAP Signatures of Differentially Expressed Genes for Small Molecules

Set type: small molecule perturbation
Association: gene-small molecule associations by differential expression of gene following small molecule perturbation
Measurement: gene expression by L1000 assay

Increased expression (37):
HSPA1A, TARP, RGS1, CLC, SQSTM1, FTH1, TTC3, SPP1, HMOX1, SLC7A11, OBSL1, GCLC, ME1, ESR1, FOLR1, HERPUD1, CYP1B1, LCN2, ABHD4, PTGS2, HSPA8, HSPA6, CHI3L1, MLLT11, CD55,
NBPF10, RGCC, GCLM, TXNRD1, CXCL8, WT1, NQO1, 1060P11.3, PDGFC, C1QA, SLC7A7, DDIT4

Decreased expression (35):
- CPE (carboxypeptidase E)
- SPOCK1 (SPARC (osteonectin), cwcv and kazal like domains proteoglycan 1)
- MET (MET proto-oncogene, receptor tyrosine kinase)
- RPL39L (ribosomal protein L39 like)
- OLFM4 (olfactomedin 4)
- CRYBG1 (crystallin beta-gamma domain containing 1)
- SCAND1 (SCAN domain containing 1)
- FHL1 (four and a half LIM domains 1)
- ROBO1 (roundabout guidance receptor 1)
- ADH5 (alcohol dehydrogenase 5 (class III), chi polypeptide)
- CADM1 (cell adhesion molecule 1)
- CAMK2N1 (calcium/calmodulin dependent protein kinase II inhibitor 1)
- SOX9 (SRY-box transcription factor 9)
- PLA2G2A (phospholipase A2 group IIA)
- IGL (immunoglobulin lambda locus)
- HOXA10 (homeobox A10)
- TLE1 (TLE family member 1, transcriptional corepressor)
- TFPI2 (tissue factor pathway inhibitor 2)
- PLEKHA5 (pleckstrin homology domain containing A5)
- CDC42EP4 (CDC42 effector protein 4)
- SDC1 (syndecan 1)
- RGS5 (regulator of G protein signaling 5)
- ADGRG6 (adhesion G protein-coupled receptor G6)
- KRT13 (keratin 13)
- H3-3B (H3.3 histone B)
- JPT1 (Jupiter microtubule associated homolog 1)
- PCOLCE2 (procollagen C-endopeptidase enhancer 2)
- TSPAN8 (tetraspanin 8)
- PLN (phospholamban)
- BZW2 (basic leucine zipper and W2 domains 2)
- MTCL1 (microtubule crosslinking factor 1)
- CARMIL1 (capping protein regulator and myosin 1 linker 1)
- TNS3 (tensin 3)
- GSPT2 (G1 to S phase transition 2)
- SRSF6 (serine and arginine rich splicing factor 6)
